ESRRA DEFICIENCY MOUSE GSE7196 CREEDSID GENE 673
Mus musculus, Enrichr library TF Perturbations Followed by Expression

Study: GSE7196
Set type: genes differentially expressed after knockdown, knockout, mutation or overexpression of the named gene
Resource: http://www.ncbi.nlm.nih.gov/geo/

Up-regulated or higher (280):
Pigq, Mdh1, Myom2, Ndufa11, P4hb, Calm2, Rpl22, Ptgds, Lhfpl6, Hsp90ab1, Dynll1, Tppp3, Rab2a, Vim, Serpine2, Tuba1a, Calr, Rilpl1, Gsn, Ugp2, Ctnnb1, Dcn, Hsp90aa1, Etfa, Pdk2,
Csde1, Tagln, Gpx3, Ywhah, Capzb, Ptma, Nudt4, Myl7, Pkig, Pgam1, Aco2, Amd1, Sgk1, Xbp1, Sptbn1, Fau, Ppargc1a, Asb11, Nppb, Smpx, Eif1, Pnp, Atp5pf, Chchd10, Perp,
Rplp1, Rapgef2, Txlnb, Tgm2, Sqstm1, Ctnna1, Noct, Aldh1b1, Apobec2, Tnnt2, Rpl39, Pkd2, Klf15, Hspa1b, Nptn, Ppp1r1b, Sox18, Sorbs1, Snx3, Actg1, S100a1, Prdx3, Ccni, Myl4, Dnaja1,
Fkbp9, Clybl, Ndufv1, Ptges3, Tom1, Ehd4, Gpx1, Scgb1a1, Clic4, Fkbp3, Rpl7a, Csrp2, Sln, Syde2, Cd81, Ano10, Manf, Rpl36, Aldoa, Rps25, Ppp2ca, Hsp90b1, Myadm, Rpl5, Hipk3,
S100a11, H19, Tuba1b, Ccn2, Mmp2, Tmem70, Sar1a, Igfbp4, Arf1, Adcy6, Idh3a, Ndrg4, Ppp1r3c, Ppif, Fstl1, Atp1b1, Bpifa1, Ntn1, Rpl37a, Rhoj, Hnrnpu, Rps24, Vdac3, Zbtb16, Sumo2,
Hspb1, Cst3, Nckap1, Bnip3, Ccn3, Myh7, Morf4l2, Yipf7, Rps14, Lum, Rps8, Ldhb, Rhobtb1, Morf4l1, Gstp1, G0s2, Nudt3, Mybphl, Unc45b, Serping1, Olfml2b, Fam81a, Fth1, Ier3, Prnp,
Acta2, Lgals3, Eef1a1, Mtus2, Cd9, Upk3b, Cryab, Oat, Hk1, Sugt1, Dkk3, Pcolce, Myl9, Nedd4, Timp3, Anxa5, Cyp2e1, Sec31a, Eef2, Ahnak, Gas1, Cd74, Adipoq, Timp2, Serpinh1,
Rpl34, Naca, Pygb, Anxa2, Cish, Rps26, Selenbp1, Psma2, Hspa8, Appl2, Sult1a1, Ddx17, Rpl3, Fasn, Ankrd1, Myl6, Tnni3, Frmd5, Picalm, Rbpms2, Rgs2, Rpl7, Ttll1, Nppa, Tsc22d3,
Cav1, Pgm5, Rps21, Mgp, Cfd, Ppia, Rabac1, Ltbp4, Mfap5, Slc38a2, Dstn, Hspa5, Klf2, Col6a3, Rnase4, Trmt112, Apoe, Rgs5, Idh2, Islr, Prkar1a, Rheb, Mylk3, Flnb, Rpl18a,
Pmp22, Dpt, Ndufa9, App, Rpl8, Got1, Nexn, Polr2k, Eif4a2, C3, Rpl21, Ddit4, Iscu, Sar1b, Ift81, Ttn, Rpl10, Dnajb4, Rps20, Rpl27a, Atp5mk, Myh6, Corin, Crip1, Slc43a3,
Kcna5, Parm1, Pgk1, Rps4x, Ero1a, Dnaja4, Efhd2, Rpl6, Mfn2, Phyh, Igfbp5, Mrpl39, Plagl1, Rps23, Col3a1, Gpc1, Dennd5a, B2m, Hint1, Atp5f1b, Bgn, Cs, Aqp1, Capza2, Micos10,
Stard10, Myl1, Sparcl1, Pink1, Pabpc4

Down-regulated or lower (263):
Tcap, Itgb1bp2, Inpp5a, Myl3, Lclat1, Psmb5, Rrad, Ndufb7, Dynlrb1, Trim54, Amotl2, Ckm, Prxl2b, Rpl13a, Atp5mc1, Dnajc15, Ndufa1, Mrpl30, Art1, Cpt2, Actc1, Pdk4, Neat1, Trip10, Ghitm,
Glrx5, Tuba4a, Mybpc3, Rpl3l, Cep20, Coq5, Casq2, Aplnr, Lgals1, Myot, Agtr1a, Atp5mc3, Phb2, Prune2, Ndufs8, Acot13, Col4a1, Nrp1, Ankrd23, Plin5, Acadvl, Ryr2, Ndufs3, Cox4i1, Uqcrc2,
C1qbp, Hspd1, Rps27a, Mdh2, Rps29, Hspe1, Hrc, Hk2, Romo1, Il15, Grpel1, Ndufb3, Ubc, Mrps34, Rplp0, Myl12a, Nop10, Prdx5, Ackr3, Tm9sf2, Slc25a20, Tomm5, Acta1, Ndufb11, Pdha1,
Dgat2, Larp4b, Hint2, Ctdsp1, Ckmt2, Uqcr11, Tns1, Atp5f1d, Plin2, Alas1, Ccng1, Ndufv2, Popdc2, Isca1, Cyc1, Hjv, Ech1, Slc25a34, Lpl, Myom1, Sgca, Dsp, Fitm1, Ank1, Lrrc2,
Hadha, Plbd1, Mtfp1, Tesc, Acad11, Creg1, Clu, Cisd3, Rpl13, Cox7a1, Rap1gap2, Hspb7, Vdac2, Gsto1, Mknk2, Pfkm, Mpc2, Pebp1, Psmb2, Mov10l1, Rangrf, Ndufa6, Tma7, Mmachc, Fbp2,
Hsdl2, Dlat, Scp2, Irs1, Dbi, Ipo13, Mrpl23, Saraf, Gpx4, Col4a2, Chchd2, Hspb8, Tnnc1, Psme1, Slc12a7, Eno3, Mfge8, COX8BP, Hspb6, Polr2l, Atp1a2, Txnip, Pmpcb, Ndufb9, Agpat2,
Slc25a3, Rpl38, Abcd3, Pygm, Ppbp, Ucp3, Cox6b1, Tmem38a, Fblim1, Pacsin2, Coq7, Rps13, Csrp3, Fxyd1, Ndufab1, Acaa2, Taldo1, Mrpl16, Rps2, Ctsb, Pxmp2, Tfrc, Pfn2, Ogdh, Ndufs2,
Higd2a, Isca2, Uqcrc1, Esrra, Map1lc3a, Cox17, Atp5pd, Asb2, Hadhb, Txn2, Adprhl1, Rcan2, Mb, Decr1, Slc47a1, Fbxo32, Etfdh, Myoz2, Fyco1, Tmem126a, Lbh, Mrps21, Park7, Dbp, Mpi,
Cycs, Gmnn, Tuba8, Srsf5, Ndufa8, Eci1, Acsl1, Eci2, Suclg1, Ephx2, Psme4, Mlf2, Ndufa12, Gstk1, Lmod3, Ndufb6, Etfb, Mfhas1, Ndufs6, Mrpl55, Timm23, Sod2, Rhoq, Ndufa5, Hopx,
Psmb7, Des, Tmem147, Fabp3, Uqcrb, Ndufv3, Timm44, Ndufb10, Gsta4, Ifitm3, Cox6a2, Ndufs5, Mif, Ndufa13, Ndufa10, Vldlr, Art3, Rps17, Lamtor1, Cmbl, Tacc2, Pgap4, Rpl22l1, Nme2, Lrtm1,
Scn5a, Cpt1b, Bsg, Crip2, Hadh, Gpam, Pttg1, Fah, Ndufb8, Dynll2, Pkia, Atp5f1e, Comt
